# CRCGN017_MCF10A.TP53.M_24H:H21

Organism: Homo sapiens
Source: Harmonizome dataset Carcinogenome Chemical Perturbation Carcinogenicity Signatures
Set type: small molecule perturbation
Association: gene-small molecule perturbation associations by differential expression of gene following small molecule perturbation
Measurement: gene expression by L1000 assay

1,3-propane sultone 11.14 um perturbation at 24 h in MCF10A.TP53.M (Carcinogenome)

Increased expression (43):
- ABHD6 (abhydrolase domain containing 6, acylglycerol lipase)
- SNAP25 (synaptosome associated protein 25)
- AMDHD2 (amidohydrolase domain containing 2)
- UBQLN2 (ubiquilin 2)
- ACLY (ATP citrate lyase)
- RBP4 (retinol binding protein 4)
- RBFOX1 (RNA binding fox-1 homolog 1)
- PACSIN3 (protein kinase C and casein kinase substrate in neurons 3)
- ATP1A3 (ATPase Na+/K+ transporting subunit alpha 3)
- NEFM (neurofilament medium chain)
- STMN2 (stathmin 2)
- HSD17B11 (hydroxysteroid 17-beta dehydrogenase 11)
- SCT (secretin)
- NFIX (nuclear factor I X)
- SYT1 (synaptotagmin 1)
- PLSCR3 (phospholipid scramblase 3)
- NEFL (neurofilament light chain)
- PPP1R1A (protein phosphatase 1 regulatory inhibitor subunit 1A)
- DHDDS (dehydrodolichyl diphosphate synthase subunit)
- SULT4A1 (sulfotransferase family 4A member 1)
- SNCB (synuclein beta)
- SYP (synaptophysin)
- PLCB3 (phospholipase C beta 3)
- APOBEC3F (apolipoprotein B mRNA editing enzyme catalytic subunit 3F)
- TPD52L2 (TPD52 like 2)
- YTHDF1 (YTH N6-methyladenosine RNA binding protein F1)
- SV2B (synaptic vesicle glycoprotein 2B)
- OLFM1 (olfactomedin 1)
- EDIL3 (EGF like and discoidin domains 3)
- SCGN (secretagogin, EF-hand calcium binding protein)
- NPTXR (neuronal pentraxin receptor)
- SAMD14 (sterile alpha motif domain containing 14)
- YWHAH (tyrosine 3-monooxygenase/tryptophan 5-monooxygenase activation protein eta)
- SCG2 (secretogranin II)
- GNG3 (G protein subunit gamma 3)
- BAHCC1 (BAH domain and coiled-coil containing 1)
- OLFML2B (olfactomedin like 2B)
- PPP2R5D (protein phosphatase 2 regulatory subunit B'delta)
- SYN1 (synapsin I)
- KRT3 (keratin 3)
- DCLK1 (doublecortin like kinase 1)
- PYCR3 (pyrroline-5-carboxylate reductase 3)
- VRTN (vertebrae development associated)

Decreased expression (22):
- TIMM9 (translocase of inner mitochondrial membrane 9)
- TRAPPC3 (trafficking protein particle complex subunit 3)
- TMCO1 (transmembrane and coiled-coil domains 1)
- GDF15 (growth differentiation factor 15)
- MSMO1 (methylsterol monooxygenase 1)
- GNL2 (G protein nucleolar 2)
- CNIH1 (cornichon family member 1)
- MEAF6 (MYST/Esa1 associated factor 6)
- RALGDS (ral guanine nucleotide dissociation stimulator)
- DLST (dihydrolipoamide S-succinyltransferase)
- OXCT1 (3-oxoacid CoA-transferase 1)
- S100PBP (S100P binding protein)
- UQCR10 (ubiquinol-cytochrome c reductase, complex III subunit X)
- SLC41A3 (solute carrier family 41 member 3)
- CCDC47 (coiled-coil domain containing 47)
- TNFRSF10B (TNF receptor superfamily member 10b)
- F5 (coagulation factor V)
- PPP2R3C (protein phosphatase 2 regulatory subunit B''gamma)
- EIF3I (eukaryotic translation initiation factor 3 subunit I)
- RTRAF (RNA transcription, translation and transport factor)
- BGLAP (bone gamma-carboxyglutamate protein)
- ZMYM4 (zinc finger MYM-type containing 4)
